Pizotifen
Homo sapiens, Enrichr library LINCS L1000 Chem Pert Consensus Sigs

Set type: genes differentially expressed after treatment with a drug or compound
Resource: https://maayanlab.cloud/sigcom-lincs/#/Download

Up-regulated or higher (247):
NR3C1 DRAM1 DSG3 BLVRB HMGCS1 BST2 TCEA1 TMEM97 LDOC1 TRAM1 KCNS3 HLA-DQB1 THBS2 ROBO1 TCEAL9 MORF4L2 KRT15 NUPR1 NLRP2 SNAP23 MXRA7 CIAO3 DPYSL2 MRPL18 LIPA
CD52 FDFT1 ANXA5 MYL1 SLC7A5 CKM ERGIC2 MARF1 PARP2 JCHAIN LYST P4HA1 MAGEA12 IL13RA1 ADAM10 OAS3 PRKCB CCL19 UFM1 DDIT4 MSMO1 C4BPA SMARCA2 SFTPA2 SLC38A2
SULF1 CD79A APOA1 DHCR24 COL5A2 TNNC1 TPSAB1 FSCN1 CXCL9 CXCL13 SFTPB SREBF2 HOPX GZMK UROD IFI16 SC5D GLIPR1 DNAJB4 LMO2 RPN2 PDGFC CEMIP NPC2 MN1
GPNMB SLC16A1 PPP3CA SH3BGRL RBM34 POU2AF1 LPIN1 CYP51A1 TPST2 APOC1 FKBP11 S100A2 THOC2 EBP TPSB2 DDIT3 LBH LRRC15 SQSTM1 SFTPC IFI44L KYNU ENO2 PDE4DIP SLPI
CD19 IFI6 KRT17 FGG RAB29 NRGN SQLE CCL5 USP25 MDK INSIG2 MMP9 IFI44 SCPEP1 SPART EMP3 LIMCH1 CLGN ITGAV FOLR1 GNAS HSPA8 MALL MMP11 HSD17B7
GABRE COMP DLK1 PRDX1 TCF4 DHCR7 DCAF6 ALOX15B MAGEA3 G3BP1 ENO3 LDLR BGN LTBP2 EIF2S2 FN1 MICAL2 ARL6IP5 COL7A1 SMYD3 GEM SRC NSDHL LDHB HPGD
WT1 NKX2-1 HEXB TGFB1 OAS1 GCH1 HMGCR MICALL1 APOBEC3B FADS1 CEACAM6 COL10A1 PLD3 SPRR3 SPARC RAB13 ZFPM2 DNAJA3 MS4A1 MGP LSS GSDME CHIT1 MEF2C GMPR
CD55 SCD COL5A1 JMJD6 GPRC5A CEACAM5 CCL20 MLLT3 HPSE CAPN2 FDPS ECM1 IDI1 RGS16 CXCL10 KRT81 PPP1R3C ACAT2 LYPD1 NRIP1 MYBL1 GUCY1A1 IL7R RIPOR2 LAMB3
APOB SFTPD NBL1 RNASE1 SLC7A7 TSPYL5 MAGEA6 CXADR TRIB3 NEDD4 CTSE STUB1 MFSD1 NR0B1 ZNF281 LMO3 IFI27 ADORA2B GDF3 MFGE8 ERG28 DBI GAS1 PANK3 CSTB
DEPP1 GSPT2 RBPMS RIPK4 NTS COL11A1 DNAJB6 CNN3 TM4SF1 MICA FKBP14 BTG3 AFP IL1RN SERPINB2 INSIG1 STXBP1 AMIGO2 SLCO3A1 ALB ENAH TRIM2

Down-regulated or lower (248):
FMO1, ANXA11, TXN, SCRIB, TACSTD2, GATM, MED24, CD93, ASPA, FOXC1, SH3YL1, P2RY14, PLPP3, JAG1, TUBB4B, NFATC3, ZIC1, BTBD3, LETM1, ECI2, RPS4Y1, EMX2, MPPED2, PDZD8, MAPK13,
GAL, ENOPH1, FAM149A, TFF1, TUBB3, CPT1A, GAREM1, MCCC2, TPH1, ETS1, TSPAN1, FCGBP, HEY2, COBL, GAP43, LTF, PDE9A, ATP2A3, PLCL1, PLPP2, SH3GLB2, ADH1C, SLIT2, BOP1, FA2H,
SCNN1A, FABP5, EXPH5, GPM6B, PTPRZ1, SCRG1, SGPL1, F3, EREG, CIRBP, STMN2, VANGL1, LASP1, RNASET2, KAZN, RAB40B, LRPPRC, BRD2, LXN, PDZK1, CXCL1, TMEM176A, RGS10, CIAPIN1, FOXF1,
CLCA4, LEPR, ID4, EPCAM, HOXB7, ABCB1, CFH, INSM1, STK39, GPI, PRKCD, EDNRB, ABCD3, COG7, PLCB3, BCL3, SRPX, RGCC, AQP1, MYOF, CLDN3, BCAS1, KDM5D, ETFA, TGFBR2,
CBFA2T3, GSN, MSMB, PMP2, ANO1, HBB, CDS1, MRPS2, TFF3, DSP, SUCLG2, KLF4, TCTA, ALDH6A1, FAM107A, ATP1A2, DHRS11, MATN2, GALNT3, KAT6B, SERPINA3, HMGCS2, TP53I3, GREB1, ZG16,
ABCA2, CXCL14, G0S2, CA2, GPM6A, CANT1, FCER1A, MUC2, ZSCAN18, EGR1, PUF60, NLGN4X, UCP2, MRPS28, EHF, TJP2, FGFR1, ATP2C2, EDN3, SCGB2A1, ABAT, SOX17, SST, FLNC, CYC1,
S100B, NDRG1, ARMCX2, PPP1R9A, CRYAB, SLC4A4, CAMK2N1, TPCN1, IDH2, WWTR1, TRIM36, CH25H, EIF1AY, TTC39A, KRT20, ANPEP, LANCL1, PLP1, TUBB2A, ABCA1, ITIH5, REPIN1, AOC1, SELE, SOSTDC1,
COL18A1, SORBS1, OTULINL, CHL1, EGR3, ECHS1, CFD, FGF9, TMEM131, ACTG2, PLA2G2A, NR2F6, TM9SF3, CA12, TARP, PRR7, PCCB, SPON1, ALDH1A3, HIP1, AKAP12, SPINT2, GSDMB, CFHR2, ABCG1,
PTPRE, NFASC, COL3A1, PNMA1, NRCAM, CYP3A5, IL1R1, NAMPT, SEC16A, NPAS3, DLD, GRIA2, MGLL, DEFB1, LCN2, S100A11, MLPH, MUC5AC, ALDH5A1, TRPS1, BID, SCD5, S100P, TIMM9, ABCA8,
IGF1, PTPRN2, ASRGL1, RAP1GAP2, CALML4, TPPP3, ACD, NUP210, UGCG, CXCL8, RAB25, MCF2L, TPBG, NES, SERTAD2, SLC12A7, FGL2, ARG1, TMEM176B, PNMA8A, RCAN1, CYBA, MUC16
